Organism: Homo sapiens
Source: Enrichr library LINCS L1000 Chem Pert
Set type: genes differentially expressed after treatment with a drug or compound
Resource: https://clue.io/

Up-regulated or higher (68):
- AAK1 (AP2 associated kinase 1)
- ACTB (actin beta)
- ADGRB1 (adhesion G protein-coupled receptor B1)
- AK2 (adenylate kinase 2)
- ANKMY1 (ankyrin repeat and MYND domain containing 1)
- APBA1 (amyloid beta precursor protein binding family A member 1)
- AQP1 (aquaporin 1 (Colton blood group))
- ARID3B (AT-rich interaction domain 3B)
- ARIH1 (ariadne RBR E3 ubiquitin protein ligase 1)
- ATG12 (autophagy related 12)
- ATP2B1 (ATPase plasma membrane Ca2+ transporting 1)
- ATP2C1 (ATPase secretory pathway Ca2+ transporting 1)
- BAHD1 (bromo adjacent homology domain containing 1)
- BCLAF1 (BCL2 associated transcription factor 1)
- C1QA (complement C1q A chain)
- C1QB (complement C1q B chain)
- C6orf47 (chromosome 6 open reading frame 47)
- CACNB1 (calcium voltage-gated channel auxiliary subunit beta 1)
- CAPN10 (calpain 10)
- CARMIL1 (capping protein regulator and myosin 1 linker 1)
- CASP10 (caspase 10)
- CCL5 (C-C motif chemokine ligand 5)
- CCR9 (C-C motif chemokine receptor 9)
- CD6 (CD6 molecule)
- CDC40 (cell division cycle 40)
- CDH4 (cadherin 4)
- CDT1 (chromatin licensing and DNA replication factor 1)
- CDV3 (CDV3 homolog)
- CHI3L1 (chitinase 3 like 1)
- CMPK1 (cytidine/uridine monophosphate kinase 1)
- CPNE3 (copine 3)
- CTNNAL1 (catenin alpha like 1)
- CYSLTR2 (cysteinyl leukotriene receptor 2)
- DHRS12 (dehydrogenase/reductase 12)
- DKK3 (dickkopf Wnt signaling pathway inhibitor 3)
- EFCAB11 (EF-hand calcium binding domain 11)
- EHMT1 (euchromatic histone lysine methyltransferase 1)
- EPAS1 (endothelial PAS domain protein 1)
- EXT2 (exostosin glycosyltransferase 2)
- FAM149B1 (family with sequence similarity 149 member B1)
- FBXO11 (F-box protein 11)
- FKBP1A (FKBP prolyl isomerase 1A)
- GLP2R (glucagon like peptide 2 receptor)
- GYG2 (glycogenin 2)
- GYPA (glycophorin A (MNS blood group))
- HEBP1 (heme binding protein 1)
- HEMK1 (HemK methyltransferase 1, mitochondrial release factors N(5)-glutamine)
- HFE (homeostatic iron regulator)
- HLF (HLF transcription factor, PAR bZIP family member)
- HLTF (helicase like transcription factor)
- IDH2 (isocitrate dehydrogenase (NADP(+)) 2)
- IFNA2 (interferon alpha 2)
- KIF5C (kinesin family member 5C)
- LAMB4 (laminin subunit beta 4)
- OGFRL1 (opioid growth factor receptor like 1)
- OPRM1 (opioid receptor mu 1)
- PMS2P3 (PMS1 homolog 2, mismatch repair system component pseudogene 3)
- RAC2 (Rac family small GTPase 2)
- RREB1 (ras responsive element binding protein 1)
- SH3BP5 (SH3 domain binding protein 5)
- SLC14A2 (solute carrier family 14 member 2)
- SLC26A1 (solute carrier family 26 member 1)
- SLC5A6 (solute carrier family 5 member 6)
- TMT1A (thiol methyltransferase 1A)
- TSPAN3 (tetraspanin 3)
- XPNPEP2 (X-prolyl aminopeptidase 2)
- ZNF783 (zinc finger protein 783)
- ZNHIT2 (zinc finger HIT-type containing 2)

Down-regulated or lower (42):
- ADARB1 (adenosine deaminase RNA specific B1)
- AGRN (agrin)
- ALOX5AP (arachidonate 5-lipoxygenase activating protein)
- CACNA1I (calcium voltage-gated channel subunit alpha1 I)
- CDH2 (cadherin 2)
- CLCC1 (chloride channel CLIC like 1)
- COPS7B (COP9 signalosome subunit 7B)
- DDR1 (discoidin domain receptor tyrosine kinase 1)
- DECR2 (2,4-dienoyl-CoA reductase 2)
- DUSP6 (dual specificity phosphatase 6)
- ECPAS (Ecm29 proteasome adaptor and scaffold)
- ERG28 (ergosterol biosynthesis 28 homolog)
- EVI5 (ecotropic viral integration site 5)
- GBE1 (1,4-alpha-glucan branching enzyme 1)
- IFT20 (intraflagellar transport 20)
- IGHM (immunoglobulin heavy constant mu)
- INF2 (inverted formin 2)
- KATNA1 (katanin catalytic subunit A1)
- KIAA0319L (KIAA0319 like)
- KLHDC8A (kelch domain containing 8A)
- LHCGR (luteinizing hormone/choriogonadotropin receptor)
- MAP2K2 (mitogen-activated protein kinase kinase 2)
- MAPKBP1 (mitogen-activated protein kinase binding protein 1)
- MEAK7 (MTOR associated protein MEAK7)
- MEIS3P1 (Meis homeobox 3 pseudogene 1)
- MTMR7 (myotubularin related protein 7)
- NBR1 (NBR1 autophagy cargo receptor)
- NCR3 (natural cytotoxicity triggering receptor 3)
- NEU2 (neuraminidase 2)
- NPEPL1 (aminopeptidase like 1)
- NR4A3 (nuclear receptor subfamily 4 group A member 3)
- OXCT1 (3-oxoacid CoA-transferase 1)
- PGM5 (phosphoglucomutase 5)
- PHKA1 (phosphorylase kinase regulatory subunit alpha 1)
- PKLR (pyruvate kinase L/R)
- PPID (peptidylprolyl isomerase D)
- PPP1R14B (protein phosphatase 1 regulatory inhibitor subunit 14B)
- PRNP (prion protein (Kanno blood group))
- PTPN13 (protein tyrosine phosphatase non-receptor type 13)
- REEP4 (receptor accessory protein 4)
- TEAD3 (TEA domain transcription factor 3)
- ZNF451 (zinc finger protein 451)

Set: CPC013 HEPG2 6H-BRD-K99616396-10.0
